PLPP1
Homo sapiens, CM4AI KOLF21J CRISPRi Gene Perturbation Atlas, Harmonizome

Up-regulated genes (220):
OSGIN1, CLK1, XCR1, STN1, OLIG3, CLDN23, SPINT4, LPL, WDR11, SLC22A24, MS4A13, MOBP, EDN3, SLC7A13, SPMIP10, DIRAS3, CDH1, TREM1, P2RY2, CCDC43, CPA2, NPM2, ART1, TRIM33, CHIC2,
TPPP, CHRNE, DLK2, GMFG, GBP1, ADARB2, SIX2, ERN2, HES7, CELA1, BBS1, HSF5, ZNF99, TESPA1, RLN1, FAM13C, PTAFR, CCNDBP1, TMEM86B, DMAC1, PTH2, EFHB, POU2AF3, MARCOL, GABRQ,
RAB3IL1, COX6A2, CLUL1, ANKRD49, RASA4B, GOLGA8R, SCML1, TAS1R1, CASS4, STAT1, CTXND1, COPS9, KLHL34, GBX2, ZSWIM8, SLC7A6OS, COL26A1, RSRC2, WDR93, ZNF320, HEPH, PRTN3, TAS2R13, TSGA10IP, CD8B2,
SLC25A45, STRC, ANKRD53, POTEJ, XK, SLC6A2, CPNE5, OR52N2, OR4D1, APRT, FAT2, ITCH, DYNLL2, SLC39A5, CNTF, CD33, TRIM7, BLNK, NOP56, PDILT, TMPRSS15, HLA-DRB5, CD80, RPL29, OAS3,
GAS6, GJA10, TRPV6, PTCRA, PRB2, P2RX4, TMF1, PSME3IP1, AZU1, EXOC3L1, IL12A, ABO, DPPA3, IL1RAPL2, ZC2HC1B, C19orf73, NAP1L1, SNTN, TKTL1, GSTA2, TRIM45, RIPK3, SKA3, CHRND, GIPC3,
IFRD1, GLRA1, ZNF585B, MAPK11, BHMT2, CTDSP1, C1QL2, OR52N4, LRRC51, MAEL, GNG8, RLBP1, SERF1A, MAL2, PRB3, RASAL3, CCN5, PRMT1, UBE2U, PAM16, TAL2, SCG3, SERPINA10, MB, SLC23A3,
ZIC4, SPMIP1, COPS5, TTC29, PPP1R3G, OPRM1, C8orf89, RPS15, SLC6A17, RPL35A, F10, PEX11B, NUTM2D, EFCC1, DBNDD2, GATA5, CYP8B1, VTN, CYP2A6, IPMK, MAB21L1, OAS1, CYP4F12, FGL2, GNG7,
PSMA8, MST1R, PIGO, KPNA7, PLIN4, CLDN5, NIPAL4, ACCS, RTBDN, FGR, RMDN2, SUMF1, KCNJ9, TSPAN17, RRH, SLC37A2, MYH15, SBK2, TMEM151A, USH1G, EID1, ZNF648, VSX1, BIRC7, NXPE1,
NMNAT1, COX6B1, ZNF576, EMILIN1, BFSP2, TEX22, RPS13, MICOS10, ATP6V0E1, MED4, RAB3D, ACAA2, SLC47A2, KCNG2, SMIM45, CASQ2, GPR55, EPOP, NXPH3, GABPB1
